Gene set: MGS208 C2c12 myotube day2 diff inhibition MAPK v control GSE25763
Species: Homo sapiens
Database: Enrichr library SysMyo Muscle Gene Sets
Study: GSE25763
Set type: genes differentially expressed in disease samples or models against controls
Resource: http://sys-myo.rhcloud.com/

Down-regulated or lower (300):
CKM, CACNB1, MYL11, FADS3, NFKB2, NAV2, CRABP2, MYL9, TRIM54, ABLIM1, ENPP1, RRP12, GPR63, PCK2, PDE4DIP, STK17B, FZD2, SCN5A, TNNT2, MACF1, SORBS2, FN1, CPNE8, LMOD3, PVR,
ARL14EP, LRP1, SLC44A2, BC018507, PKP1, SLA, CREB3L1, PSPH, DYRK2, SLC3A2, TRIB3, SERPINE1, SGCA, ATP1A2, ASB5, DYSF, PLAAT3, CDC42EP3, TRIM72, SYTL5, ERN1, INHBA, VEGFA, MEGF10, ASNS,
TIMP1, CTH, IGFBP2, LRIG3, DNAJB9, PDGFA, MACC1, C1QTNF3, ADAMTS5, LMO7, NUAK1, PHF10, LRP4, SLC29A1, SESN2, TAGLN, CRIP1, MYL4, DEPTOR, PIM1, RFLNB, BEST1, PTGS1, TMBIM1, PPP1R15A,
8430408G22RIK, SHMT2, KLHL31, CDH11, FBN1, COL5A2, NES, MSS51, SLC6A9, TECRL, TNFRSF23, IER3, FXYD5, ETS2, ASPN, SEPTIN8, MSRB3, CASQ1, MNDA, LATS2, KIF26B, 9930013L23RIK, DHRS9, APOL10B, BHLHE40,
EGLN3, ADAMTS16, XIRP1, POSTN, SLC40A1, FMNL3, LPIN3, GM3643, ANKRD1, BAIAP2L1, FRMPD1, TSPAN32, IL2RG, ZDHHC16, FAM20A, CES2D-PS, KCTD9, TGIF1, CLEC2D, PORCN, HERPUD1, ADGRG6, SEMA3A, TNNC2, PLK3,
SKIL, CD80, KLF5, KLF10, CASQ2, EDA2R, MTHFD2, THBS1, LOX, SIK1, HES1, GM11149, FGF21, ATF3, TMEM182, CACNA1S, ZNF568, ACOT2, TNNI2, S100A16, SRL, DUSP18, ITGB6, PVALB, MUSTN1,
TNNT1, DYNAP, HAS2, LPAR1, AJUBA, CYB5R1, MILR1, GPR141, TNFAIP3, ADAMTS6, HTR2B, ITGA6, CAPG, SEMA7A, AKR1B8, ITGB1BP2, ITPRIP, FLNC, SLC6A6, CA3, DSG3, SLC7A11, LTBP2, CD53, ERO1A,
FGF11, ACTN1, LSP1, DCLK1, GREM1, UNC5B, MIR145, GPR176, SERTAD4, TOR3A, PKHD1, CDKN1A, RRAD, ID2, INPP4B, CHAC1, ACTG2, SGCG, VGLL3, CIART, WNT10A, TMSB4X, PRKAG3, COX6A2, ZFP36L1,
CD200, TMEM62, OLFR1259, OLFML3, ECM1, PPEF1, GM7325, IFI202B, TRDJ1, ATP2B4, GM6280, RDH5, TTN, EBP, GPR137B, PDGFRB, A630033H20RIK, IGKV14-111, TEAD4, SLC7A1, MARCHF11, C130026I21RIK, MB, MYO1C, CTRB1,
STOM, LMOD2, RBMS1, NEB, NCAM1, SMAD7, DAPK2, NR4A1, DUSP7, PTGS2, COL1A1, CCN4, FBLN5, LOC100861595, TGFB1I1, BRINP3, LTBP1, NR1D1, JPH2, MSN, ATP2A1, ABCB1B, GM7809, HBEGF, APOL9A,
SCN7A, SOCS2, TNNC1, ATF5, SBNO2, ERBB3, NEXN, CTNNA1, MYOG, CASP4, PDLIM5, TRAC, CACNG1, CNN2, MEDAG, GADD45B, TNC, EIF4EBP1, ANXA8, ACSBG1, AKT3, VCAN, GLIPR1, NUPR1, MYO1D,
MYOM2, CCN2, TRDC, BCAT1, MYH1, 2810474O19RIK, IVNS1ABP, NPNT, EDN1, CDH18, SLC7A5, MYMK, MSLN, SERPINB9G, MYOZ2, MTSS2, PMEPA1, APOL9B, MMP19, SLC1A5, RUNX1, CTLA2A, MYOM1, MYBPH, CAVIN4
